NACC1
Homo sapiens, Harmonizome dataset CM4AI KOLF21J CRISPRi Gene Perturbation Atlas

nucleus accumbens associated 1, BEN and BTB (POZ) domain containing. This gene encodes a member of the BTB/POZ protein family. BTB/POZ proteins are involved in several cellular processes including proliferation, apoptosis and transcription regulation. The encoded protein is a transcriptional repressor that plays a role in stem cell self-renewal and pluripotency maintenance. The encoded protein also suppresses transcription of the candidate tumor suppressor Gadd45GIP1, and expression of this gene may play a role in the progression of multiple types of cancer. A pseudogene of this gene is located on the short arm of chromosome 9. [provided by RefSeq, Feb 2012] (NCBI Entrez Gene Database, 112939)

Set type: gene perturbation
Association: gene-gene perturbation associations by differential expression of gene A following perturbation of gene B
Measurement: gene expression by RNA-seq

Increased expression (215):
HRH1, XAF1, GFRA3, CNTNAP4, NOD2, TNFSF14, AFM, ZBTB42, LMO1, SLC22A13, FBXL8, GPR52, TP73, PLEKHG7, COL20A1, CD5, CFAP74, MYBPHL, RASL10A, NAPSA, LRRD1, NPAP1, DMRTC1B, ADH1B, MYL4,
OIT3, PRDM1, OR6J1, FGF4, SMCO3, SOST, TPH1, GRM6, VCX, TNNI2, TAS2R19, BIRC3, ASMT, GSG1, BSX, TNFRSF9, TDRD6, POLR3GL, NPIPA8, DIO1, ABRA, GJA4, MAP3K4-AS1, HBG2, GPR33,
RCVRN, SPRR2A, MYZAP, ACSL5, ZNF441, TSPAN1, GPR37L1, PROP1, MCHR1, USP5, CTXND1, H3C15, MINAR2, ELOC, SEPTIN14, SPATS1, OR6N1, PCDHGA9, ZNF726, MAGIX, PCDHGC4, TNFRSF19, TEX101, CLDN4, FAM240C,
PCDHB10, COX7A1, RS1, ERAS, FAM153A, AMBP, CCR6, ULBP1, BEST3, TSPO2, ATP2B3, EXOC3L4, LSP1, CFAP45, OVOL3, CXCL11, MSX1, TSSK4, GCOM1, TRIM50, PCDHGA4, HCAR1, FOXO1, P2RY13, BCO1,
PRDM9, OR13A1, SFRP1, TMIGD3, DBX2, CSF3R, PLCD4, AGXT2, HUS1B, HSPA1L, EBLN1, DGCR6, TCEA3, KLF2, PRM1, OR1M1, ABCG8, KCNK7, WFDC9, FNDC1, CBX8, APOD, PRR35, SLC7A4, LPO,
GREM1, OTP, PLA2G5, ZNF835, MMP10, KRT40, SDSL, CFP, DNAH1, SLC36A3, AOC1, ZNF648, ITGAL, TEX36, GPR149, FITM1, SLC4A1, TF, B4GALNT2, CLPSL1, TMEM86B, RTN4RL1, PNLIP, ABCD2, NYX,
KIAA0825, PHIP, HSH2D, EGLN2, DCTN5, PLEKHF1, NPY1R, TRIM21, CNOT7, CREB3, CYP2C19, EMILIN3, SH2D3C, AUH, IDO1, CFAP95, B3GAT1, CACYBP, IP6K1, LAMB4, ARHGAP30, AMN1, PTGR2, NAE1, MCF2L,
EEF1A1, BRAF, GNG7, STIL, SLC9C1, NUDT14, WRAP53, PSMA1, PSMD5, TTBK2, PRKDC, IGFBP2, EZH2, USP24, GUF1, H2AZ1, ASB6, DNAH6, TMEM168, SNTG2, ANGEL2, MAPK9, TRIAP1, NKAP, ZKSCAN3,
SLC12A9, RPS6KA1, ZNF57, CEP350, RND2, SLC25A13, EPHA1, TSPYL1, TMTC4, AMZ2, NT5C3A, KCNH5, ANOS1, RCE1, LRRC57

Decreased expression (113):
- FHOD3 (formin homology 2 domain containing 3)
- ZNF382 (zinc finger protein 382)
- BCAS4 (breast carcinoma amplified sequence 4)
- C22orf23 (chromosome 22 open reading frame 23)
- STAB2 (stabilin 2)
- ARHGAP23 (Rho GTPase activating protein 23)
- EMX1 (empty spiracles homeobox 1)
- FZD9 (frizzled class receptor 9)
- RUMY3 (RUMY family member 3)
- LRIF1 (ligand dependent nuclear receptor interacting factor 1)
- FKBP6 (FKBP prolyl isomerase family member 6 (inactive))
- BCL6 (BCL6 transcription repressor)
- LEKR1 (leucine, glutamate and lysine rich 1)
- ADCY6 (adenylate cyclase 6)
- TMEM147 (transmembrane protein 147)
- IRF3 (interferon regulatory factor 3)
- SLCO1A2 (solute carrier organic anion transporter family member 1A2)
- WDR64 (WD repeat domain 64)
- RUNX3 (RUNX family transcription factor 3)
- LGALS4 (galectin 4)
- RAMP3 (receptor activity modifying protein 3)
- MMP19 (matrix metallopeptidase 19)
- LRRC38 (leucine rich repeat containing 38)
- FOXP3 (forkhead box P3)
- B3GNT9 (UDP-GlcNAc:betaGal beta-1,3-N-acetylglucosaminyltransferase 9)
- MEIKIN (meiotic kinetochore factor)
- CLDN5 (claudin 5)
- IFIT2 (interferon induced protein with tetratricopeptide repeats 2)
- SPEGNB (SPEG neighbor)
- PDE6A (phosphodiesterase 6A)
- NANOS3 (nanos C2HC-type zinc finger 3)
- HAL (histidine ammonia-lyase)
- CD300A (CD300a molecule)
- C4orf50 (chromosome 4 open reading frame 50)
- POSTN (periostin)
- USP50 (ubiquitin specific peptidase 50)
- PHYHIPL (phytanoyl-CoA 2-hydroxylase interacting protein like)
- ADGB (androglobin)
- GAGE10 (G antigen 10)
- CFAP61 (cilia and flagella associated protein 61)
- NGB (neuroglobin)
- RGS11 (regulator of G protein signaling 11)
- MORN5 (MORN repeat containing 5)
- ADGRD1 (adhesion G protein-coupled receptor D1)
- AGR2 (anterior gradient 2, protein disulphide isomerase family member)
- FKBP11 (FKBP prolyl isomerase 11)
- SCARF1 (scavenger receptor class F member 1)
- NDNF (neuron derived neurotrophic factor)
- ARHGDIG (Rho GDP dissociation inhibitor gamma)
- H4C6 (H4 clustered histone 6)
- SLC24A4 (solute carrier family 24 member 4)
- KIF18B (kinesin family member 18B)
- COLEC11 (collectin subfamily member 11)
- SMARCA1 (SNF2 related chromatin remodeling ATPase 1)
- KCNIP4 (potassium voltage-gated channel interacting protein 4)
- MICU1 (mitochondrial calcium uptake 1)
- NPIPA6 (nuclear pore complex interacting protein family, member A6)
- TAF3 (TATA-box binding protein associated factor 3)
- LHFPL1 (LHFPL tetraspan subfamily member 1)
- PBXIP1 (PBX homeobox interacting protein 1)
- KCNAB1 (potassium voltage-gated channel subfamily A regulatory beta subunit 1)
- ZBTB40 (zinc finger and BTB domain containing 40)
- ACLY (ATP citrate lyase)
- ACADM (acyl-CoA dehydrogenase medium chain)
- CCDC73 (coiled-coil domain containing 73)
- RGS3 (regulator of G protein signaling 3)
- GRAMD1B (GRAM domain containing 1B)
- TUB (TUB bipartite transcription factor)
- MAPKAPK2 (MAPK activated protein kinase 2)
- SIGIRR (single Ig and TIR domain containing)
- PRKD2 (protein kinase D2)
- PDE8B (phosphodiesterase 8B)
- SNU13 (small nuclear ribonucleoprotein 13)
- ANXA4 (annexin A4)
- CYREN (cell cycle regulator of NHEJ)
- DEPDC5 (DEP domain containing 5, GATOR1 subcomplex subunit)
- FZD3 (frizzled class receptor 3)
- PPP1R7 (protein phosphatase 1 regulatory subunit 7)
- MPP1 (MAGUK p55 scaffold protein 1)
- TRIO (trio Rho guanine nucleotide exchange factor)
- ANKRD30BL (ankyrin repeat domain 30B like)
- C3orf62 (chromosome 3 open reading frame 62)
- SUB1 (SUB1 regulator of transcription)
- KLHL3 (kelch like family member 3)
- SLC5A2 (solute carrier family 5 member 2)
- ZNF569 (zinc finger protein 569)
- ZIC3 (Zic family zinc finger 3)
- RBM25 (RNA binding motif protein 25)
- PANX2 (pannexin 2)
- ACTR1A (actin related protein 1A)
- GTF2H3 (general transcription factor IIH subunit 3)
- AKAP7 (A-kinase anchoring protein 7)
- FBXL12 (F-box and leucine rich repeat protein 12)
- LEFTY1 (left-right determination factor 1)
- KMT2A (lysine methyltransferase 2A)
- STX4 (syntaxin 4)
- ARMC3 (armadillo repeat containing 3)
- CDC16 (cell division cycle 16)
- STRIP1 (striatin interacting protein 1)
- SDCCAG8 (SHH signaling and ciliogenesis regulator SDCCAG8)
- GAPDHS (glyceraldehyde-3-phosphate dehydrogenase, spermatogenic)
- LOC124902694 (uncharacterized LOC124902694)
- CCDC142 (coiled-coil domain containing 142)
- CIART (circadian associated repressor of transcription)
- HARS1 (histidyl-tRNA synthetase 1)
- GNA12 (G protein subunit alpha 12)
- HYPK (huntingtin interacting protein K)
- ARHGEF26 (Rho guanine nucleotide exchange factor 26)
- EPC2 (enhancer of polycomb 2)
- IFITM2 (interferon induced transmembrane protein 2)
- FAM221A (family with sequence similarity 221 member A)
- WASF2 (WASP family member 2)
- TBC1D22B (TBC1 domain family member 22B)
